# BRD-K06543683_-666_HT29_6.0_h_10.0_um

Organism: Homo sapiens
Source: Harmonizome dataset LINCS L1000 CMAP Signatures of Differentially Expressed Genes for Small Molecules
Set type: small molecule perturbation
Association: gene-small molecule associations by differential expression of gene following small molecule perturbation
Measurement: gene expression by L1000 assay

Increased expression (44):
- LTA4H (leukotriene A4 hydrolase)
- SDC2 (syndecan 2)
- RARRES2 (retinoic acid receptor responder 2)
- DNAJC10 (DnaJ heat shock protein family (Hsp40) member C10)
- PTGDS (prostaglandin D2 synthase)
- TMSB15A (thymosin beta 15A)
- PRKCI (protein kinase C iota)
- TNNC1 (troponin C1, slow skeletal and cardiac type)
- COL3A1 (collagen type III alpha 1 chain)
- NREP (neuronal regeneration related protein)
- RPS4Y1 (ribosomal protein S4 Y-linked 1)
- ZSCAN18 (zinc finger and SCAN domain containing 18)
- LAPTM4B (lysosomal protein transmembrane 4 beta)
- CLIC5 (CLIC family member 5)
- CETN2 (centrin 2)
- AP3S1 (adaptor related protein complex 3 subunit sigma 1)
- RUBCNL (rubicon like autophagy enhancer)
- BEX4 (brain expressed X-linked 4)
- TUBA1A (tubulin alpha 1a)
- UCHL1 (ubiquitin C-terminal hydrolase L1)
- GULP1 (GULP PTB domain containing engulfment adaptor 1)
- MME (membrane metalloendopeptidase)
- FGG (fibrinogen gamma chain)
- TPD52 (tumor protein D52)
- COL1A2 (collagen type I alpha 2 chain)
- SERPING1 (serpin family G member 1)
- EGR1 (early growth response 1)
- ISYNA1 (inositol-3-phosphate synthase 1)
- GPM6A (glycoprotein M6A)
- ZNF532 (zinc finger protein 532)
- ENO1 (enolase 1)
- TUSC3 (tumor suppressor candidate 3)
- ATF3 (activating transcription factor 3)
- FKBP1B (FKBP prolyl isomerase 1B)
- POLR2E (RNA polymerase II, I and III subunit E)
- IGFBP2 (insulin like growth factor binding protein 2)
- 1060P11.3
- RNF5 (ring finger protein 5)
- ADD3 (adducin 3)
- CYP4B1 (cytochrome P450 family 4 subfamily B member 1)
- ALDH5A1 (aldehyde dehydrogenase 5 family member A1)
- ANXA1 (annexin A1)
- L1CAM (L1 cell adhesion molecule)
- MOXD1 (monooxygenase DBH like 1)

Decreased expression (143):
LAT2 RPP38 SCAF8 ADM CEBPZ NKX3-1 ARF6 SLC35D1 RAD9A TNFRSF1A CEBPB RAP2B FADD DUSP14 CHERP TXLNA MARCKS TLE1 RIOX1 MEPCE HMOX1 CDCA4 ARPC5L PRC1 LMO2
ANO1 RUNX3 BTG1 PDLIM5 TSC22D2 INPP1 MCM10 GCH1 EED KPNA2 RBM14 RAB14 SLC38A2 CDC25B UBAP2L CDC6 SNRPE SLC61A1 MSH6 MRPS30 GEMIN4 CDC42EP4 DKK1 RIN2 KEAP1
ZC3H4 WDR82 FOSL1 PRMT2IP HMGB2 INTS5 GRWD1 IGFBP4 NET1 JMJD6 CDKN1B PTRH2 MARCKSL1 WEE1 MED17 AURKA FEN1 TNFRSF11B PLK2 CCNA2 PPIF SERPINB5 HSPA8 MRM3 MCL1
TIPARP ADNP ERBB2 CA2 DUSP6 TFF1 ACBD3 JADE2 MGAT2 NUP62 ZNF22 ISG20L2 CST3 AHR KIF2C POLR1G TAF5 FZD7 NOL11 RGS2 SUV39H1 DUSP5 XBP1 H2AX IMP3
GABPB1 TIMM9 CA12 PLAC8 CSK CRK KANK1 NOP56 CEBPA ADAMTS5 PSMD12 CD58 SRGN TPM4 EXOSC4 IER2 CDC25A PPP1R10 TSKU MKI67 CANT1 CDC20 CCNF BAG3 RNF19B
TFAP2C CDCA8 DDX28 TACC3 YTHDF1 SLC20A1 CX3CR1 MAFF SOX4 CDR2 MYC ABCF3 ENC1 RNF139 HOXA5 PDE4B IER5 PLK1
